Organism: Homo sapiens
Source: Enrichr library Proteomics Drug Atlas 2023
Set type: proteins whose abundance changes after treatment with a compound
Resource: https://www.nature.com/articles/s41587-022-01539-0

Up-regulated or higher (143):
BORCS7 ERO1B TMEM67 CHPF2 SLC16A6 ZNF227 MMACHC HINT3 ZNF624 GPD1 SLC12A4 ZNF646 PLPP6 GMDS TMEM39A SEC11C FBXW4 DKK1 NDUFAF1 SSR3 KALRN TENM2 FITM2 SLC35A1 FADS3
STK16 NRP1 KLHL29 FAM53C ITGB1 TMUB1 FAM221A DOLK BLOC1S3 ADIRF CBLL1 PRXL2A ACTN3 TMC4 DNAL4 ELL3 ANKRD22 AASDH SLC25A39 DNAJB9 ITGA6 TMEM41B NME6 LSM10 DNAJC25
POMT1 IER3IP1 HM13 MYDGF YIF1A YIPF4 KCTD18 METTL22 PYGM FRRS1 ANKRD39 ERN1 ORMDL1 TRIM5 COX7A2 RANBP17 SLC39A3 DEPDC7 MLXIPL WDR90 GRPEL2 PDE4DIP HID1 CR2 SEC61A2
ADAMTS14 LYSMD3 LASP1 BRWD3 FGFBP1 JAG1 NEIL1 SDHAF3 ATG4D SLC39A7 C1D TSPAN31 CPA4 PLAU FSIP2 NAV3 RNF223 POLE4 SEC24D IFITM3 CHPF DAD1 SUCO NUCB2 DCBLD1
SLC43A3 SPINT2 ZC3H14 SERPINC1 MACO1 NIN TNFRSF6B PDIA4 DNAJC3 SLC41A3 SSR4 CYP51A1 MCOLN3 CCHCR1 ALG10B NPHP4 TMED9 SLC35F2 ERLEC1 ZBED2 PSMB9 RNFT2 MPC2 TRIM16 TAF1D
SRD5A3 SEC13 MYO10 ULBP3 SDC1 UBAP1 RHOD DGKD SLC2A13 BCAR3 PRKD3 ST3GAL4 SLC6A8 HERPUD1 ZNF655 YIF1B HGFAC NRM

Down-regulated or lower (141):
- ETAA1 (ETAA1 activator of ATR kinase)
- HIVEP1 (HIVEP zinc finger 1)
- DCLRE1C (DNA cross-link repair 1C)
- FAM219B (family with sequence similarity 219 member B)
- TMEM160 (transmembrane protein 160)
- PIMREG (PICALM interacting mitotic regulator)
- WLS (Wnt ligand secretion mediator)
- ACTL8 (actin like 8)
- USP48 (ubiquitin specific peptidase 48)
- TUBB4A (tubulin beta 4A class IVa)
- RSPRY1 (ring finger and SPRY domain containing 1)
- C7 (complement C7)
- MKRN1 (makorin ring finger protein 1)
- UQCRH (ubiquinol-cytochrome c reductase hinge protein)
- ACTBL2 (actin beta like 2)
- PLIN2 (perilipin 2)
- ZNF654 (zinc finger protein 654)
- MAGEA12 (MAGE family member A12)
- NSUN3 (NOP2/Sun RNA methyltransferase 3)
- SLC35F3 (solute carrier family 35 member F3)
- GPRASP2 (G protein-coupled receptor associated sorting protein 2)
- KCTD2 (potassium channel tetramerization domain containing 2)
- ICAM5 (intercellular adhesion molecule 5)
- SYBU (syntabulin)
- ZNHIT1 (zinc finger HIT-type containing 1)
- PRSS12 (serine protease 12)
- SEPTIN7 (septin 7)
- SRSF8 (serine and arginine rich splicing factor 8)
- CBFA2T2 (CBFA2/RUNX1 partner transcriptional co-repressor 2)
- ABCC9 (ATP binding cassette subfamily C member 9)
- COX15 (cytochrome c oxidase assembly factor COX15)
- ZKSCAN8 (zinc finger with KRAB and SCAN domains 8)
- TMEM134 (transmembrane protein 134)
- SIPA1L2 (signal induced proliferation associated 1 like 2)
- PGGHG (protein-glucosylgalactosylhydroxylysine glucosidase)
- NOVA1 (NOVA alternative splicing regulator 1)
- CHMP7 (charged multivesicular body protein 7)
- ZNF362 (zinc finger protein 362)
- PRSS23 (serine protease 23)
- ABCC5 (ATP binding cassette subfamily C member 5)
- HTT (huntingtin)
- MFAP3 (microfibril associated protein 3)
- PEG10 (paternally expressed 10)
- IQCB1 (IQ motif containing B1)
- COMMD7 (COMM domain containing 7)
- DDAH2 (DDAH family member 2, ADMA-independent)
- RAP1B (RAP1B, member of RAS oncogene family)
- FBXL6 (F-box and leucine rich repeat protein 6)
- PLA2G6 (phospholipase A2 group VI)
- TIMM10 (translocase of inner mitochondrial membrane 10)
- FAM117A (family with sequence similarity 117 member A)
- FURIN (furin, paired basic amino acid cleaving enzyme)
- B4GALNT1 (beta-1,4-N-acetyl-galactosaminyltransferase 1)
- DCLRE1B (DNA cross-link repair 1B)
- TMEM87B (transmembrane protein 87B)
- SLC16A10 (solute carrier family 16 member 10)
- LAMP2 (lysosome associated membrane protein 2)
- ZNF480 (zinc finger protein 480)
- GATA2 (GATA binding protein 2)
- FZD3 (frizzled class receptor 3)
- ZFP62 (ZFP62 zinc finger protein)
- SETD5 (SET domain containing 5)
- SP2 (Sp2 transcription factor)
- DIXDC1 (DIX domain containing 1)
- SIX5 (SIX homeobox 5)
- ERICH5 (glutamate rich 5)
- TCP11L1 (t-complex 11 like 1)
- SLC67A1 (solute carrier family 67 member 1)
- P4HA2 (prolyl 4-hydroxylase subunit alpha 2)
- POLR1D (RNA polymerase I and III subunit D)
- SCARA3 (scavenger receptor class A member 3)
- GALNT5 (polypeptide N-acetylgalactosaminyltransferase 5)
- TPK1 (thiamin pyrophosphokinase 1)
- TMEM64 (transmembrane protein 64)
- PTPN18 (protein tyrosine phosphatase non-receptor type 18)
- GALNT11 (polypeptide N-acetylgalactosaminyltransferase 11)
- ALKBH7 (alkB homolog 7, RNA demethylase)
- S100A5 (S100 calcium binding protein A5)
- ABCA12 (ATP binding cassette subfamily A member 12)
- AZGP1 (alpha-2-glycoprotein 1, zinc-binding)
- SEMA3A (semaphorin 3A)
- SHFL (shiftless antiviral inhibitor of ribosomal frameshifting)
- HOXB4 (homeobox B4)
- SNX25 (sorting nexin 25)
- SRCIN1 (SRC kinase signaling inhibitor 1)
- ALPK1 (alpha kinase 1)
- PIP (prolactin induced protein)
- N4BP3 (NEDD4 binding protein 3)
- LAMA2 (laminin subunit alpha 2)
- ERVMER34-1 (endogenous retrovirus group MER34 member 1, envelope)
- CRYBG2 (crystallin beta-gamma domain containing 2)
- LCORL (ligand dependent nuclear receptor corepressor like)
- TEPSIN (TEPSIN adaptor related protein complex 4 accessory protein)
- ITGB8 (integrin subunit beta 8)
- PTAR1 (protein prenyltransferase alpha subunit repeat containing 1)
- BCAM (basal cell adhesion molecule (Lutheran blood group))
- SBSN (suprabasin)
- PRMT9 (protein arginine methyltransferase 9)
- NUDT8 (nudix hydrolase 8)
- GLMP (glycosylated lysosomal membrane protein)
- FGB (fibrinogen beta chain)
- ARSK (arylsulfatase family member K)
- ZNF524 (zinc finger protein 524)
- LYST (lysosomal trafficking regulator)
- NR2C1 (nuclear receptor subfamily 2 group C member 1)
- COL2A1 (collagen type II alpha 1 chain)
- CELSR3 (cadherin EGF LAG seven-pass G-type receptor 3)
- SEPSECS (Sep (O-phosphoserine) tRNA:Sec (selenocysteine) tRNA synthase)
- CFAP58 (cilia and flagella associated protein 58)
- EGFL7 (EGF like domain multiple 7)
- RNF7 (ring finger protein 7)
- ARL8A (ARF like GTPase 8A)
- DERPC (DERPC proline and glycine rich nuclear protein)
- COL6A3 (collagen type VI alpha 3 chain)
- JAGN1 (jagunal vesicle mediated transporter 1)
- TUB (TUB bipartite transcription factor)
- ZNF384 (zinc finger protein 384)
- NEMP2 (nuclear envelope integral membrane protein 2)
- PLOD2 (procollagen-lysine,2-oxoglutarate 5-dioxygenase 2)
- SPIN4 (spindlin family member 4)
- APOBEC3C (apolipoprotein B mRNA editing enzyme catalytic subunit 3C)
- VASN (vasorin)
- MNX1 (motor neuron and pancreas homeobox 1)
- ADCY3 (adenylate cyclase 3)
- TPM1 (tropomyosin 1)
- MVB12B (multivesicular body subunit 12B)
- IFT22 (intraflagellar transport 22)
- TMEM186 (transmembrane protein 186)
- USPL1 (ubiquitin specific peptidase like 1)
- FTL (ferritin light chain)
- NPDC1 (neural proliferation, differentiation and control 1)
- KMT5C (lysine methyltransferase 5C)
- KMT2B (lysine methyltransferase 2B)
- ATPSCKMT (ATP synthase c subunit lysine N-methyltransferase)
- PRKCQ (protein kinase C theta)
- EBAG9 (estrogen receptor binding site associated antigen 9)
- CERK (ceramide kinase)
- TMPPE (transmembrane protein with metallophosphoesterase domain)
- MIER2 (MIER family member 2)
- YBX3 (Y-box binding protein 3)
- PARD6G (par-6 family cell polarity regulator gamma)

Gene set: ML349
